E2F1
Homo sapiens, ChEA3 benchmark signatures

Content: genes that change after knockdown of a transcription factor in a lymphoblastoid line

Genes (600):
AAR2, ABCA6, ABCG1, ABHD6, ACD, ACTA2, ACYP1, ADAM17, ADCK1, ADGRB1, ADGRE5, ADGRG5, ADH5, ADRB2, AHCTF1, AKR7A3, AKT1S1, ALG12, AMBRA1, ANKRD12, ANKRD17, ANKRD22, ANKRD27, ANKRD46, ANXA11,
AP1B1, AP1M1, AP3D1, AP3M2, APBB1IP, APOBEC3B, APOBEC3C, APOL3, APPBP2, ARFGAP2, ARL5A, ARMC6, ARSK, ARV1, ASCC1, ASCL1, ASTN2, ATG4D, ATG9A, ATP11C, ATP5F1A, ATP8B4, ATXN1, B4GALT7, BAG4,
BAX, BCAP31, BCL2L12, BDH1, BEND4, BICRA, BLOC1S4, BRPF3, BTN2A2, C19orf38, C1orf122, C5orf24, C6orf120, CAAP1, CAMK1, CAMK2G, CARD6, CAV1, CBR4, CBS, CBY3, CCDC106, CCDC34, CCDC51, CCHCR1,
CCL5, CCND2, CCS, CD200, CD200R1, CD74, CDK10, CDK17, CDK5, CDKAL1, CDKN2D, CDKN3, CEL, CEP135, CEP44, CEP55, CERS2, CETP, CFAP97, CHAMP1, CHCHD5, CHLSN, CHMP4B, CHMP7, CHPT1,
CITED2, CKAP2L, CLIC1, CLN5, CLPTM1, CMBL, CNIH4, CNN3, COPG1, COPS7A, CPT2, CT45A5, CTDP1, CYB5R4, CYBRD1, CYFIP2, DCAF15, DCTN3, DCXR, DDIAS, DDIT4L, DDX10, DDX21, DDX54, DENND1A,
DERA, DHDDS, DHODH, DHX15, DLEU2L, DMAP1, DNAAF2, DNPEP, DOCK10, DOCK8, DOLK, DONSON, DPP7, DRC9, DRG2, DUS1L, DUSP14, DVL2, DYM, ECHS1, EED, EEF2, EEF2K, EFCAB14, EFHC1,
EID2, EIF4EBP2, ELAC2, ELOVL6, EMG1, ENG, ENKD1, ENO3, ENTPD1, EP300, EP400, ERLIN2, ESYT1, EVL, EXOSC1, FAAH2, FADS1, FAIM, FAM111A, FAM149A, FAM168B, FAM174B, FAM30A, FAM91A1, FBRS,
FBXO2, FBXO32, FBXO45, FCHSD2, FDPS, FERMT2, FEZ1, FEZ2, FGF18, FGGY, FHL2, FHOD1, FLOT1, FOXD2-AS1, FOXM1, FRMD4A, FTSJ3, FZD1, GADD45A, GADD45B, GALC, GALK1, GAPT, GDF15, GFM2,
GGCT, GINM1, GIPC1, GNA13, GNA15, GOLGA3, GON7, GORAB, GOSR2, GPAA1, GPR137B, GPR153, GPX7, GRAMD2B, GRM8, GSDMD, GSX2, GTF3C2, GTPBP10, H2AC8, H2BC9, HAGH, HCFC1, HDAC8, HDGFL3,
HDHD2, HELLS, HJURP, HLA-DRA, HNRNPA1P10, HNRNPA2B1, HPCAL1, HSPA1A, HSPA1L, HSPD1, ICAM1, IDH3B, IER5, IFFO1, IGF2R, IGLL1, IL17RA, IL17RB, IL32, ILKAP, INSM1, INTS11, INTS12, INTS15, IRAK2,
IRX1, JADE2, JUP, KARS1, KAT6A, KBTBD2, KCNK1, KCTD5, KIAA0586, KLHL12, KLHL35, KLHL7, KLK1, KNL1, KNTC1, LCLAT1, LCP2, LGALS14, LILRB2, LIN54, LINC00616, LINC01720, LPGAT1, LRRC26, LRRFIP2,
LY86, LZIC, MAF1, MAFF, MAN2B2, MANBA, MAP3K14, MAP7D2, MAPK13, MAPKAP1, MARCHF2, MBD4, MBIP, MCM6, MCM7, METTL22, MFSD1, MFSD12, MICU2, MIR1224, MIR345, MIS18A, MLST8, MORF4L2, MPPE1,
MPZL2, MRGBP, MRPL2, MRPL4, MRPL51, MRPL9, MRPS18A, MRPS6, MRS2, MT1F, MTLN, MTMR4, MTR, MUM1, MVP, MXD3, MYADM, MYH9, NAA60, NAIF1, NCF2, NDRG1, NDRG3, NDUFAF6, NDUFS1,
NEDD4, NEFL, NEMP2, NETO2, NEURL3, NEUROG2, NEXN, NIFK, NIM1K, NKAPD1, NLK, NOTCH1, NPC2, NRAV, NSA2, NSMCE3, NSUN3, OAS2, OBI1, ODC1, OSBPL2, OSER1, OSGIN2, OSTM1, OTUD6B,
P2RX7, PAAF1, PAICS, PAK2, PANK4, PAPOLA, PARD3, PATE2, PATL2, PCF11, PCSK7, PCYOX1L, PDE12, PDIK1L, PDLIM1, PDSS2, PEX10, PEX13, PEX6, PGCKA1, PGM2, PHF12, PHKA1, PI15, PIGX,
PIMREG, PITPNB, PLA2G4A, PLAGL2, PLEKHM2, PLEKHO2, PLP2, PLPBP, POGLUT1, POGLUT3, POLE2, POLR2A, POLR2H, POLR3E, PORCN, PPM1E, PPM1M, PPP6R1, PPRC1, PREX1, PRKAG2, PSMD3, PSMD4, PSME4, PTBP2,
PTK2, PURB, QNG1, RAB11FIP3, RAB21, RAB28, RACGAP1, RAD51C, RANGAP1, RBCK1, RBFA, RBM25, RBM39, RBPJ, RCE1, REC8, RERE, REXO2, RFC3, RFWD3, RGMA, RGS1, RIPK2, RIPOR2, RNASE6,
RNASEH2C, RNF10, RNF122, RNF123, RNF157, RNF19B, RNY5, RPL18A, RPP40, RPRD2, RPS6KB1, RRAGB, RRP12, RRP36, RUNX3, S100A4, SAC3D1, SAT1, SAT2, SC5D, SCRIB, SDHAF1, SDHAF3, SEC16A, SELENOM,
SELENOO, SEM1, SEMA4B, SENP1, SERF2, SERGEF, SERPINB9P1, SETD1A, SETD3, SF3A1, SGK1, SH2B1, SH2D1A, SH3BP2, SH3GLB2, SHFL, SHKBP1, SIGIRR, SKP2, SLC12A2-DT, SLC18B1, SLC19A1, SLC25A45, SLC2A3, SLC35A3,
SLC35A4, SLC39A10, SLC39A6, SLC39A9, SLC46A3, SLC7A7, SLF1, SMAD3, SMARCAD1, SNRPD1, SNTA1, SNX29, SORBS3, SPAG6, SPEN, SPSB3, SRPK1, ST3GAL5, STIM2, STK3, STOML2, STXBP4, SUSD6, TAOK3, TASP1,
TBC1D16, TBC1D20, TBC1D25, TBCC, TBL1X, TC2N, TCF20, TCP10L, TESK2, TFCP2, TFG, TGM2, THOC5, TIGD6, TIPE3, TKFC, TM2D1, TM2D3, TMED3, TMEM140, TMEM14B, TMEM170B, TMEM181, TMEM185B, TMEM207,
TMOD1, TMOD3, TMPO, TMPRSS3, TMUB1, TNFRSF19, TNKS, TPRN, TRIM33, TRIM8, TRMT1L, TRO, TRRAP, TSC22D3, TSFM, TSPAN31, TTI1, TXNDC9, TYMS, TYROBP, U2AF1, UBALD1, UBALD2, UBE3B, UBE4A,
UBL5, UBXN1, UBXN2B, UBXN4, UHMK1, UIMC1, USF2, USP21, USP33, VAMP1, VPS26C, WDCP, WDR43, WDR53, WDR90, XPNPEP1, XPO1, XPO5, XPOT, XRCC5, YAE1, YARS1, YPEL3, YTHDC2, YWHAE,
ZBTB22, ZBTB4, ZC2HC1A, ZC3H15, ZC3H8, ZC3HAV1, ZFP62, ZGRF1, ZNF140, ZNF184, ZNF212, ZNF252P, ZNF254, ZNF282, ZNF324, ZNF438, ZNF507, ZNF511, ZNF593, ZNF606, ZNF614, ZNF706, ZNF789, ZNF841, ZSCAN26
